Gene set: SRPK1 knockdown 96h HCC515
Species: Homo sapiens
Database: Enrichr library L1000 Kinase and GPCR Perturbations
Set type: genes differentially expressed after knockdown, knockout, mutation or overexpression of the named gene
Resource: https://clue.io/

Up-regulated or higher (300):
TMEM134, PCDH1, RRAS2, RPL37, NPR3, NELFCD, LOC100134713, RELA, SCYL3, PSG1, SPAM1, RPS17, HS2ST1, ACRV1, ANO3, DNAI4, MATR3, NUDT7, UBFD1, CYTH3, ATMIN, VCX2, LOC100131510, MED16, KCNE2,
PDIA2, HBS1L, HS3ST1, DKKL1, AAK1, GUCY1B2, RPS3A, CDKL5, TH, TRAPPC2L, WNT8B, SLC7A4, DDIT4, HYAL2, SPAG16, TIMM8A, AKAP3, PTK6, UNC5C, S1PR2, IGHMBP2, CCDC7, HMHB1, SLC2A11, PAF1,
TBL1Y, ADARB2, HEMK1, TRIL, TEX13A, KIR2DL2, PUS7L, DEF6, BAK1, AKAP17A, FLJ11292, ZMYM3, RARB, RPL24, RFC1, ZKSCAN5, TRAV8-3, PNLIPRP1, URB1, SRGAP2, SLC44A4, RCC1L, TNKS, COX10, SH2B1,
PUS3, AMHR2, ZNF248, CASC3, EVC, HUWE1, BAP1, ANKLE2, FTL, CTAGE1, NCAPG, EPB41L5, ATP8B2, PARPBP, NHERF1, BMP10, NEU2, AZGP1P1, FBXL8, REG1CP, B3GALT4, CCHCR1, LOC339290, LOC155060, NFKB2,
CLCN7, AFF3, INSM1, CSNK1D, POP1, SAT1, ZBTB25, APPL2, DHX29, SOCS3, TOP3A, SUZ12P1, ZNF282, PCSK6, SPRR2B, ACTB, ZNF507, PNOC, NRF1, RBPMS, TAP2, DIDO1, RBM10, HOXD12, PYCR1,
SH2D3A, TAF6, RAP1GAP2, MTNR1A, CENPE, TRIP13, HIP1R, SLC1A5, FDPS, THSD7A, SEMA4F, FAM120C, PPP2R2D, HRH2, RPL3, RIOK2, SRC, RC3H2, STMN3, HTRA2, LOC729164, DUX4L8, YWHAB, MYL5, CALM2,
RRP12, NOL12, ZFY, SH2D3C, PPP3R1, SLC24A1, SRSF10, ENTR1, DRD2, ADAM20, OTUD7B, MAP7D3, MTMR8, TAS2R4, EIF5B, ACHE, H3C6, TACR1, TOPORS, RIT1, ZNRF4, AKR7A3, IFNA21, ASXL1, PAWR,
SLC12A7, GGA2, KRT19P2, CDCA4, NEUROD4, MSL3, GP6, CLCN5, CENPI, UBB, MKRN2, STXBP1, FLT3LG, CRYAB, TBC1D30, WDR73, MTNR1B, STN1, GPR88, GIMAP6, PDZD7, LAIR2, TAT, PI15, MALT1,
LARP7, ITSN1, LRPPRC, PEAK1, COX7C, PARP3, ARHGEF17, PAK6, CYP2C8, PODNL1, POLR2A, RAD9A, RPS24, TMEM268, LOC100130741, C1orf21, SELL, CALCA, FAM114A2, CALML3, HIF1AN, ACTG1, DDX60, TTLL5, FRS3,
KRT85, RGS9, ULK4, TNFSF15, GRK4, REST, PRF1, CHRNA10, C14ORF56, PRKCH, NEK11, VPS41, NELFA, ZNF335, DPY19L4, MIR600HG, MZT2A, LCMT2, XDH, SPATA6, GNL3LP1, EDA2R, WDR5B, SLC45A2, CEP72,
FGF21, SEMA6A, MIA, FKSG49, CDKL2, FOXD3, ULBP1, UBC, LRIT1, CEP152, TNFRSF14, PAK4, ENTPD3, SRSF2, SLC5A7, NALF2, POLG, TRGV5, CEP85, F8, DCC, ZNF197, PDHA2, SLCO1A2, B9D1,
RNASEH2A, PIEZO2, SLC67A1-AS, NCOA3, IQCK, RPL9, CHRM3, MRGBP, ILF2, ZNF221, MARCHF8, PCTP, BIN3-IT1, POLR1B, TMEM238L, AP2B1, HNRNPA2B1, RIC8B, PPIP5K1, KLHL35, RPS4X, QSER1, TUBGCP2, ZNF613, CIITA

Down-regulated or lower (300):
ABCA11P, ABITRAM, ACADS, ACR, ACVR1B, ADI1, ADM2, ALDH5A1, ALPI, AOAH, ARFIP1, ARID4B, ASCL2, ASCL3, ATP6V0E1, ATP6V1H, AZGP1, BET1L, BICD2, BLCAP, BMP3, BMP8A, BSN, BTC, C2orf72,
CA5B, CABP1, CAMSAP2, CAPN1, CARD9, CCDC15, CCDC82, CCDC9, CD101, CD58, CDHR2, CDK20, CDK5R2, CDK5RAP1, CEP57, CFAP410, CHML, CLCN6, CLTCL1, CMAHP, CNNM4, COX6C, CRKL, CRLF3, CSF2,
CTDSPL, CTNS, CWH43, CYP2W1, DDX25, DHX34, DIPK1A, DISC1, DLG2, DLG3, E2F2, EIF4G3, EMC3, ERBB4, ERMAP, ETV2, EVI5, EXTL1, FAM182B, FAM193B, FBXO28, FBXO38, FBXW10B, FKBP15, FN3KRP,
FOXE3, FOXL1, FOXM1, FUT5, GAD2, GAL3ST4, GDF15, GIP, GJA5, GLG1, GNAI3, GNAO1, GNAT1, GNPAT, GRAMD2B, GRK1, H4C2, HAND2, HAO2, HBEGF, HEATR6, HIP1, HOXB8, HTR2A, HTR5A,
HUS1, IDH1, IGHA1, IGSF9B, IHH, IL17RA, IL37, IMPG2, INSIG2, IRF2, IRGC, ITGB4, KCNA6, KCNN3, KCNQ1DN, KCNQ4, KLK15, KLRD1, KRT18, KRT23, KRT8, KRT9, LBX1, LDAF1, LDB3,
LDHAL6B, LILRA4, LILRP2, LIM2, LOC100131298, LOC100508797, LOC440792, LOC441601, LOC79015, LONRF3, LTC4S, LYPLA2P1, MAP3K5, MAP6D1, MAS1, MAU2, MBD4, MECR, MED8, MEST, MICAL2, MICALL2, MMP3, MRPL28, MT1F,
MT4, NAGK, NDUFA8, NECTIN1, NECTIN3, NEK3, NEUROG1, NGFR, NME8, NOL8, NOP2, NPAS1, NPL, NR1H3, NT5E, NUP160, NUP50, OLFML1, OR3A2, PACRG, PCDHA10, PCDHGA9, PCLO, PCSK2, PDE1B,
PDE8A, PDLIM4, PEX19, PEX5L, PGK2, PHF2, PHF20, PHF24, PHF3, PHKG1, PITX3, PLAUR, PNPLA2, POFUT2, POU2F2, PPIE, PPP1R37, PPP2R5B, PPP4R2, PRDM13, PRR14L, PRRG2, PSMC5, PSMD2, PURA,
PYCR3, RAB3GAP2, RAD21, RAPGEF2, RASGRF1, RBM22, RBM5, RBP3, REEP2, RESF1, RGS6, RHOT1, RIN1, RIPOR1, RNASE3, RNF123, RNF186, RORC, RPS13, RRAD, RSBN1, S100A8, SACM1L, SAMD4B, SARDH,
SARS1, SCAND2P, SCAPER, SCARB2, SCG2, SCN2A, SCN2B, SCN4A, SEC14L2, SEPTIN4, SHANK1, SHCBP1L, SIRPB1, SIRT4, SKP2, SLC16A7, SLC17A5, SLC17A7, SLC26A1, SLC28A2, SLC5A3, SLC5A4, SLC8A1, SMAD4, SNAPC2,
SNRPA, SNX13, SNX5, SOAT2, SPHK1, ST14, STAM2, STEAP1B, SUPT6H, TAS2R9, TBC1D29P, TBKBP1, TBX21, TCFL5, TENT4A, TEP1, TFCP2L1, TGFA, THAP10, THOC2, THOC7, TM4SF5, TMEM151B, TMX4, TOMM70,
TOPBP1, TOR1AIP1, TOR1B, TPR, TPSD1, TRAPPC13, TRIM3, TRPC4, TRPM6, UBA5, UBE2J1, UFC1, UNC119, UNC50, UROD, VDR, WNT7A, ZBTB5, ZBTB7B, ZC3H11A, ZMYM6, ZNF205-AS1, ZNF516, ZNF778, ZPR1P1
